Organism: Homo sapiens
Source: Enrichr library LINCS L1000 Chem Pert
Set type: genes differentially expressed after treatment with a drug or compound
Resource: https://clue.io/

Up-regulated or higher (27):
- ERLIN1 (ER lipid raft associated 1)
- SMC1A (structural maintenance of chromosomes 1A)
- ZNHIT3 (zinc finger HIT-type containing 3)
- ZNF783 (zinc finger protein 783)
- SYNGR3 (synaptogyrin 3)
- CGGBP1 (CGG triplet repeat binding protein 1)
- ARID1A (AT-rich interaction domain 1A)
- CLN3 (CLN3 lysosomal/endosomal transmembrane protein, battenin)
- ZNF79 (zinc finger protein 79)
- PMAIP1 (phorbol-12-myristate-13-acetate-induced protein 1)
- APOBEC3A (apolipoprotein B mRNA editing enzyme catalytic subunit 3A)
- PLEKHH3 (pleckstrin homology, MyTH4 and FERM domain containing H3)
- ZNHIT2 (zinc finger HIT-type containing 2)
- CDHR1 (cadherin related family member 1)
- APOBEC3B (apolipoprotein B mRNA editing enzyme catalytic subunit 3B)
- FAM234B (family with sequence similarity 234 member B)
- AKT3 (AKT serine/threonine kinase 3)
- APOE (apolipoprotein E)
- EP300 (EP300 lysine acetyltransferase)
- ANKRD12 (ankyrin repeat domain 12)
- TDRD3 (tudor domain containing 3)
- SULT1E1 (sulfotransferase family 1E member 1)
- CYP1A2 (cytochrome P450 family 1 subfamily A member 2)
- ZNHIT6 (zinc finger HIT-type containing 6)
- CD81 (CD81 molecule)
- ZNF787 (zinc finger protein 787)
- OSGIN1 (oxidative stress induced growth inhibitor 1)

Down-regulated or lower (31):
- GRN (granulin precursor)
- ADAM18 (ADAM metallopeptidase domain 18)
- TLCD3A (TLC domain containing 3A)
- NKAPD1 (NKAP domain containing 1)
- PTPRC (protein tyrosine phosphatase receptor type C)
- CHEK1 (checkpoint kinase 1)
- APC2 (APC regulator of Wnt signaling pathway 2)
- DYRK1B (dual specificity tyrosine phosphorylation regulated kinase 1B)
- STIMATE (STIM activating enhancer)
- ABCA6 (ATP binding cassette subfamily A member 6)
- CTDP1 (CTD phosphatase 1)
- EIF3M (eukaryotic translation initiation factor 3 subunit M)
- CTDSP1 (CTD small phosphatase 1)
- BUB1 (BUB1 mitotic checkpoint serine/threonine kinase)
- CYP2A7 (cytochrome P450 family 2 subfamily A member 7)
- TSKU (tsukushi, small leucine rich proteoglycan)
- NAXD (NAD(P)HX dehydratase)
- GADD45B (growth arrest and DNA damage inducible beta)
- BIRC2 (baculoviral IAP repeat containing 2)
- ANKRA2 (ankyrin repeat family A member 2)
- AP3D1 (adaptor related protein complex 3 subunit delta 1)
- BATF (basic leucine zipper ATF-like transcription factor)
- ADH1B (alcohol dehydrogenase 1B (class I), beta polypeptide)
- CBFA2T2 (CBFA2/RUNX1 partner transcriptional co-repressor 2)
- CUL4B (cullin 4B)
- GTF2H3 (general transcription factor IIH subunit 3)
- BCR (BCR activator of RhoGEF and GTPase)
- ERBIN (erbb2 interacting protein)
- GMNN (geminin DNA replication inhibitor)
- CYP4A11 (cytochrome P450 family 4 subfamily A member 11)
- ERAL1 (Era like 12S mitochondrial rRNA chaperone 1)

Gene list: CPC006 HA1E 24H-nsc 95397-10.0
